Organism: Homo sapiens
Source: Enrichr library LINCS L1000 Ligand Perturbations
Set type: genes differentially expressed after treatment with a ligand
Resource: https://clue.io/

Up-regulated or higher (155):
ABCB6, ACSL1, ADAMTS5, AKAP12, AKR1B10, AKR1C2, ALDH3B2, ALOX5AP, ANXA5, ASPH, ATM, ATP2B4, BAG2, BHLHE41, BTG2, C1QBP, C1QTNF3, C1S, CA12, CACNA2D2, CALCA, CALD1, CALU, CAPN3, CARHSP1,
CAV1, CCL20, CCL4, CCN1, CCND1, CD24, CDC42EP4, CELF1, CHRNA3, COL5A1, CRK, CTSK, CXCL1, CYB561, CYP2B7P, DDC, DDX3Y, DEFB1, DENND5A, DERA, DFFA, DLD, DYRK3, EIF4A1, EZR,
FBLN1, FBXL12, FGR, FLRT2, FOSB, FZD5, G3BP1, GAB2, GALNT2, GALNT6, GDF15, GEM, GNA11, GPC4, GPM6B, GPX3, GREM1, GRP, GUCY1A1, GUSBP3, HLA-DPA1, HOOK2, HSPA2, IGHM, IGKC,
IGKV1-5, IL13RA2, IRS2, KDM4B, KDM5D, KHDC1L, KRT14, KRT17, KRT6B, MAB21L2, MAPKAPK5, MEGF9, MEPCE, MFAP5, MGAM, MSH6, MTUS1, MXRA7, NR4A1, NR4A2, NR4A3, NRIP1, NUP107, NXN, PBX3,
PCDH9, PCNA, PCSK5, PDGFRL, PDLIM1, PDZD2, PEG10, PGC, PGD, PHF20, PI3, PICALM, PIK3CD, PRUNE2, PTGER3, QKI, RDX, RGS1, RNF167, RNH1, RNPS1, S100A7, S100A9, SCNN1A, SERPINF1,
SFRP4, SFTPB, SIK1, SLC26A2, SLC43A3, SMAD7, SOD2, SORBS1, SPR, SST, STAG2, SUCLG2, TBC1D9, TCIM, TFAP2B, TGOLN2, THEMIS2, TLK2, TMEM100, TMEM164, TMEM45A, TNC, TPSAB1, TSPYL5, TYRP1,
UCHL1, WNK1, WT1, YWHAE, ZBTB35

Down-regulated or lower (156):
NTRK2, HLA-C, PEA15, CEMIP, SLC2A10, BIK, CFH, SPDEF, SAP30, IFI27, PSMA5, RAB11FIP2, SERPING1, ALDH8A1, GMFG, CRP, AOC1, H1-0, MT1F, NFATC3, KRT19, WFDC1, AHSG, PLCB4, CLU,
IRAG2, MSMB, PTGDS, PDLIM5, HLA-F, NPY1R, CKB, SEZ6L2, MT2A, SLC47A1, LIMA1, MPO, GAD1, BTN3A2, TCF4, TFPI, METRN, RHOC, DLX5, KLF9, EPB41L2, PELI1, PLXNB2, TSC22D1, VGLL4,
IGF2BP3, FXYD3, PXDN, SLC6A8, PRKX, GABRP, MT1X, IGFBP4, BGN, SCGB2A1, ANO1, FMO3, ALG13, PVALB, COL1A1, C7, KCNN4, CXCL12, INHBB, TSPAN1, PSMB8, CHIC2, EXT1, EAF2, ALCAM,
HOXC6, ALDH5A1, HCP5, CCL2, ANXA1, LEPROT, TXNIP, P3H2, COL4A1, NES, PSMB9, HERPUD1, CLEC2B, HLA-B, ATP6V0E1, OBSL1, TSPAN13, COL2A1, TARP, RPL37A, PDGFC, ARL4A, CD58, CAMK2N1, RTN2,
SLC27A2, UBE3B, SELENOW, ABCA2, SLC35G2, SLC3A1, FOXG1, HPGD, CD9, SERPINI1, IER5, P2RX5, MT1E, F2RL1, PHLDA1, TNNT1, TACSTD2, COL4A2, BMP7, HLA-G, DPYSL3, NOL3, BLNK, STC1, ZNF83,
TIMP1, ARHGDIB, HLA-E, CXCL9, KMO, VCAM1, TAL1, CDC50B, COLEC11, NDFIP1, FXYD2, SERPINE2, TNFSF10, STS, BEX3, TSC22D3, ENG, LMO2, CST1, IGFBP1, BEX1, CST4, EIF1AX, DLK1, GBP2,
TAP1, TIPRL, CXCL10, MT1HL1, IGFBP2, SFXN3

Gene set: BNGF-BT20
